# benserazide-641

Organism: Homo sapiens
Source: Harmonizome dataset CMAP Signatures of Differentially Expressed Genes for Small Molecules
Set type: small molecule perturbation
Association: gene-small molecule associations by differential expression of gene following small molecule perturbation
Measurement: gene expression by microarray

Increased expression (100):
- ACOX3 (acyl-CoA oxidase 3, pristanoyl)
- ADGRL1 (adhesion G protein-coupled receptor L1)
- ADM2 (adrenomedullin 2)
- AGGF1 (angiogenic factor with G-patch and FHA domains 1)
- AQP3 (aquaporin 3 (Gill blood group))
- ARFGAP3 (ARF GTPase activating protein 3)
- ARHGAP19 (Rho GTPase activating protein 19)
- ARHGEF5 (Rho guanine nucleotide exchange factor 5)
- ARVCF (ARVCF delta catenin family member)
- ASB7 (ankyrin repeat and SOCS box containing 7)
- BAIAP2 (BAR/IMD domain containing adaptor protein 2)
- BAZ2A (bromodomain adjacent to zinc finger domain 2A)
- BBOF1 (basal body orientation factor 1)
- BCAR3 (BCAR3 adaptor protein, NSP family member)
- BCL7A (BAF chromatin remodeling complex subunit BCL7A)
- BICD1 (BICD cargo adaptor 1)
- CCNL2 (cyclin L2)
- CDKN2A (cyclin dependent kinase inhibitor 2A)
- CDYL (chromodomain Y like)
- CEP131 (centrosomal protein 131)
- CLXN (calaxin)
- CNTFR (ciliary neurotrophic factor receptor)
- CPE (carboxypeptidase E)
- CYP1A1 (cytochrome P450 family 1 subfamily A member 1)
- DCLRE1A (DNA cross-link repair 1A)
- DNAJC16 (DnaJ heat shock protein family (Hsp40) member C16)
- DVL2 (dishevelled segment polarity protein 2)
- DVL3 (dishevelled segment polarity protein 3)
- EFNB3 (ephrin B3)
- ERCC2 (ERCC excision repair 2, TFIIH core complex helicase subunit)
- FAM114A2 (family with sequence similarity 114 member A2)
- FAM153A (family with sequence similarity 153 member A)
- FBXO31 (F-box protein 31)
- FKBP8 (FKBP prolyl isomerase 8)
- FOXO1 (forkhead box O1)
- GPER1 (G protein-coupled estrogen receptor 1)
- GRK6 (G protein-coupled receptor kinase 6)
- GTF2F2 (general transcription factor IIF subunit 2)
- HCFC1R1 (host cell factor C1 regulator 1)
- HEXIM1 (HEXIM P-TEFb complex subunit 1)
- HMBOX1 (homeobox containing 1)
- HMGB3P1 (high mobility group box 3 pseudogene 1)
- HMGXB3 (HMG-box containing 3)
- ID4 (inhibitor of DNA binding 4)
- IFT56 (intraflagellar transport 56)
- IGHM (immunoglobulin heavy constant mu)
- IL4R (interleukin 4 receptor)
- INTS7 (integrator complex subunit 7)
- IRF5 (interferon regulatory factor 5)
- KCNJ5 (potassium inwardly rectifying channel subfamily J member 5)
- KCNK15 (potassium two pore domain channel subfamily K member 15)
- KLF15 (KLF transcription factor 15)
- LENEP (lens epithelial protein)
- LIAS (lipoic acid synthetase)
- LINC00339 (long independently transcribed non-coding RNA 339)
- LMF2 (lipase maturation factor 2)
- MARK2 (microtubule affinity regulating kinase 2)
- MBD3 (methyl-CpG binding domain protein 3)
- MED18 (mediator complex subunit 18)
- MED7 (mediator complex subunit 7)
- MMACHC (metabolism of cobalamin associated C)
- MOGAT2 (monoacylglycerol O-acyltransferase 2)
- NDST2 (N-deacetylase and N-sulfotransferase 2)
- NEDD9 (neural precursor cell expressed, developmentally down-regulated 9)
- NFKBIL1 (NFKB inhibitor like 1)
- NOAZFP (nucleolar atypical zinc finger)
- NUDT18 (nudix hydrolase 18)
- PDK3 (pyruvate dehydrogenase kinase 3)
- PECR (peroxisomal trans-2-enoyl-CoA reductase)
- PHC1 (polyhomeotic homolog 1)
- PHEX (phosphate regulating endopeptidase X-linked)
- PLSCR1 (phospholipid scramblase 1)
- PROP1 (PROP paired-like homeobox 1)
- RAB3GAP1 (RAB3 GTPase activating protein catalytic subunit 1)
- RASSF1 (Ras association domain family member 1)
- REC8 (REC8 meiotic cohesin complex component)
- RPE (ribulose-5-phosphate-3-epimerase)
- SAMHD1 (SAM and HD domain containing deoxynucleoside triphosphate triphosphohydrolase 1)
- SAP18 (Sin3A associated protein 18)
- SEC23B (SEC23 homolog B, COPII component)
- SEMA4D (semaphorin 4D)
- SERBP1 (SERPINE1 mRNA binding protein 1)
- SHFL (shiftless antiviral inhibitor of ribosomal frameshifting)
- SLC4A7 (solute carrier family 4 member 7)
- SLC66A3 (solute carrier family 66 member 3)
- SLC7A11 (solute carrier family 7 member 11)
- SMCHD1 (structural maintenance of chromosomes flexible hinge domain containing 1)
- SNX13 (sorting nexin 13)
- SPTBN5 (spectrin beta, non-erythrocytic 5)
- TBL1X (transducin beta like 1 X-linked)
- TINF2 (TERF1 interacting nuclear factor 2)
- TMEM187 (transmembrane protein 187)
- TNPO1 (transportin 1)
- USE1 (unconventional SNARE in the ER 1)
- VRK3 (VRK serine/threonine kinase 3)
- XYLT2 (xylosyltransferase 2)
- ZBTB35 (zinc finger and BTB domain containing 35)
- ZFP64 (ZFP64 zinc finger protein)
- ZFR (zinc finger RNA binding protein)
- ZNF787 (zinc finger protein 787)

Decreased expression (98):
BICDL1, IGFALS, H4C4, GOT2, SCML1, MYL1, PON3, CBLL1, RIC3, PRL, CPNE7, UCHL1, ADAMTS13, CARTPT, RGP1, GABRB2, KCNA6, PTH1R, PADI1, RGS17, PYHIN1, HROB, BCL10, SRPK3, PTPRS,
ZNF180, ANXA2P3, ZNF85, CD80, KRT32, CAMKMT, ENTPD5, ACKR5, MTNAP1, CA7, SLC27A6, ART1, LY86, PITPNM1, CD79A, NOX5, ZNF557, PLXNB3, RAB33B, FCER1G, EGFL7, BICRA, PARM1, SLC50A1, MX2,
INO80D, S1PR4, ESPN, GAMT, CD177, DISC1, UNC93B1, ADGRG3, KLK1, CXCL9, VPS39, CD3D, PLD2, TRAPPC12, SEC14L5, SLC19A3, GMIP, REM1, CKMT2, PIM2, ZBTB16, CCNP, THBS3, SLC24A2, ATXN8OS,
ANKZF1, PMEPA1, PCDHB6, AHSP, ADCYAP1, ECE2, SLC6A4, KRT85, TSPAN32, CST4, GLS2, PRDM5, ZNF276, CCL19, PLCD1, HS3ST2, PTPRN, ERN2, SUSD4, SPON2, ALPK1, PRAF2, FRMD1
